CYP1A2
Homo sapiens, Enrichr library LINCS L1000 CRISPR KO Consensus Sigs

Set type: genes differentially expressed after knockdown, knockout, mutation or overexpression of the named gene
Resource: https://maayanlab.cloud/sigcom-lincs/#/Download

Up-regulated or higher (244):
AADAC, ABHD3, ACADVL, ACTA1, ACTC1, ADIPOQ, ADIRF, AHSP, AKR1B10, AKR1C3, ALAS2, ALDH1A1, ALOX5, AMIGO2, AMOTL2, ANXA4, APOA1, ARG2, ARHGAP29, ARL14, ARNT2, ASNS, ASS1, ATF3, BAD,
BCAP31, BIRC3, BLNK, BLVRB, BMP2, BTG2, C2CD2, C3, C7, CA2, CASP8, CAV1, CAV2, CCL19, CCL2, CCL8, CCND1, CCNE1, CCNG2, CD36, CD40, CD55, CDC34, CDIPT, CDKN1A,
CDKN1C, CFD, CHAC1, CHST15, CILP, CITED2, CKM, CLEC2B, CLGN, CLIC2, COQ8A, CPB1, CPE, CRISPLD2, CRYAB, CSRP3, CXCL10, CXCL11, CXCL13, CXCL9, DES, DHRS2, DNAJA3, DNAJC12, DSE,
DUSP5, EEF1A2, ELF4, ENO3, ENPEP, ETS2, EVI2A, FABP4, FABP6, FGF13, FGFR2, FHL1, FILIP1L, FRZB, FZD5, G0S2, GADD45A, GALC, GALE, GALNT3, GCH1, GNG11, GPRC5B, GPX3, GREM1,
GRK5, GSTA1, GUCY1A1, GULP1, HBB, HERPUD1, HHEX, HIC2, HSPA1A, HSPA6, HSPB1, HSPB3, HSPB8, HTATIP2, ID1, IER5, IL10RA, IL32, ITIH5, JCHAIN, KCNK3, KLHL41, KRT18, KRT19, KRT7,
KRT8, L1CAM, LAMA5, LGALS2, LYZ, MAGEA1, MAGEA12, MAGEA3, MAGEA6, MAP3K7CL, MAP7, MB, MFAP4, MGLL, MN1, MOSPD1, MS4A4A, MS4A6A, MYH2, MYL1, MYL2, MYOT, NIT1, NMU, NNMT,
NPTX2, NPY1R, NR4A1, NUDT9, NUPR1, NXN, ORC1, PCK1, PCP4, PDE2A, PDGFC, PDK4, PDLIM3, PDLIM5, PDZK1IP1, PIEZO1, PLA2G2A, PLAAT3, PLIN2, PLN, PLVAP, PLXNB2, PMM2, POU2AF1, PPP1R3C,
PROCR, PSCA, PTGER3, PTP4A3, RAB9A, RAI2, RAP1GAP2, RARRES2, RBM38, RBM47, REEP1, REG1A, RIN2, RND3, RNF103, RPS4Y1, RRAD, RRAGA, RTN2, S100P, SCAND1, SCNN1A, SERPINA1, SGK1, SLC24A3,
SLC30A1, SLC38A1, SLC38A2, SLC3A1, SLC6A8, SLN, SMPDL3A, SMPX, SNAP23, SNAP29, SOWAHC, SST, ST6GAL1, SULT1A1, TAX1BP3, TBC1D9, TCTA, TENT4A, TFF2, TFPI2, TGFB1, TMEM176B, TMEM70, TMPRSS3, TMSB15A,
TNFRSF21, TNNC1, TNNC2, TNNI1, TNNI2, TNNT1, TSPAN12, TSPAN13, TST, TTN, UCP2, VCAM1, VNN1, WDR45, WT1, WTAP, ZBED2, ZFPM2, ZNF91

Down-regulated or lower (248):
PLP1 CD1A PJA2 MOXD1 ELAVL1 ETV5 CAMK2B NEBL INPP5F SERPINB4 TP63 SLC39A9 PABPC3 BATF3 LPAR1 RRM1 NRN1 SIPA1L1 SPRED2 DCUN1D4 SPRY2 HIP1 SELL SNRNP40 PLAT
WDR7 LAPTM5 IFITM2 KRT14 TIMM22 LGR5 BSPRY KAT7 ACLY SLC2A3 CLDN8 CALML3 OGFOD1 KRT6B EYA2 PDIA3 OAS2 NPHS2 ACP6 ARHGAP26 PRPF4 NDRG2 BEX3 EIF2S3 DIRAS3
IKZF1 PRKCA PRAME CAPN3 HOXC10 TCN1 DYRK4 WFDC2 ALDH9A1 STAT5B SRPX2 GPM6A AUTS2 PTPRA PNMA2 CLNS1A NTRK2 SLC4A4 LTBP1 TREM1 TXLNA APOC2 MMP12 PCYOX1L S100B
PEBP1 ATP5F1A PECR TNC FKBP10 PNMA8A EMP1 TUBB2B SCD CDH2 TF KCTD20 TFCP2L1 SFN SYT11 PTX3 TARBP1 BPI EML4 WIF1 BHLHE41 BCL2A1 IRX5 DHFR ZFHX4
PTPRZ1 CSTA NUDT21 LRRN3 PLEKHB1 SPINK5 CASP2 ALOX5AP ITGBL1 ALCAM IKBKE SPRR1A NFAT5 CXCL8 S100A2 LMNB1 ADORA2B NOTCH3 SERPINF1 PER2 IFITM1 VSNL1 RGS4 PTN FABP7
LRP4 CARMIL1 KCNJ2 RBBP4 HSPD1 FABP5 PTPRD PAK1 FCGBP ACTA2 TCTN2 ZIC1 ROBO1 HAUS4 PRKDC SPRR3 PCDH9 ENO1 KRT2 BCAT1 GFAP PI3 CTPS1 TUBB BASP1
SET CORO2B STT3A FGF1 COL9A3 TCAF1 LHPP SPRY4 ATP1A1 FGFR3 CHEK1 SIRT3 OPHN1 SPRR1B PTGES ME2 GAP43 PTDSS1 GOT2 ANP32E DNAJC7 SOX9 KIF20A OXA1L BCL11A
TYRP1 KRT5 IL2RG CLEC5A GNA13 CD2 AK5 CDH3 RCN1 GNAQ CHI3L1 PADI2 FOXC1 SCAMP1 FAR2 PLAUR KRT1 A2M ENC1 NES MAB21L2 ADO PLPPR4 KRT15 AQP9
AQP4 PHACTR1 AK4 UCHL1 SLC5A6 PTCH1 TRIM29 CHRNA3 PPBP NPM3 CD3E KRT17 CHL1 COPS7A SLC6A1 ADK LIG1 CTSZ COG7 HAS2 HAL FGR ATP6V0E2 ASCL1 MAP2K6
KRT6A TRIB2 PMP2 S100A7 RCAN1 ENO2 DMD PKM SERPINA3 PZP GPM6B GCA PCOLCE2 SLA BPIFA1 FAM171A1 PAMR1 PTP4A2 BLM DPYD RPL36 PRKCQ RAB25
